# BRD-K60230970_-666_A375_6.0_h_10.0_um

Organism: Homo sapiens
Source: Harmonizome dataset LINCS L1000 CMAP Signatures of Differentially Expressed Genes for Small Molecules
Set type: small molecule perturbation
Association: gene-small molecule associations by differential expression of gene following small molecule perturbation
Measurement: gene expression by L1000 assay

Increased expression (60):
- 1060P11.3
- ASNS (asparagine synthetase (glutamine-hydrolyzing))
- ATF3 (activating transcription factor 3)
- ATF4 (activating transcription factor 4)
- ATP2B1 (ATPase plasma membrane Ca2+ transporting 1)
- BAG3 (BAG cochaperone 3)
- BEX4 (brain expressed X-linked 4)
- BTG1 (BTG anti-proliferation factor 1)
- CA2 (carbonic anhydrase 2)
- CD163 (CD163 molecule)
- CD86 (CD86 molecule)
- CDKN1A (cyclin dependent kinase inhibitor 1A)
- CHI3L1 (chitinase 3 like 1)
- CTSZ (cathepsin Z)
- CYTIP (cytohesin 1 interacting protein)
- DDIT3 (DNA damage inducible transcript 3)
- DDIT4 (DNA damage inducible transcript 4)
- DHRS2 (dehydrogenase/reductase 2)
- DNAJB9 (DnaJ heat shock protein family (Hsp40) member B9)
- DSE (dermatan sulfate epimerase)
- DUSP1 (dual specificity phosphatase 1)
- EGFR (epidermal growth factor receptor)
- EPB41L3 (erythrocyte membrane protein band 4.1 like 3)
- FABP5 (fatty acid binding protein 5)
- FBN2 (fibrillin 2)
- FGL2 (fibrinogen like 2)
- FOXG1 (forkhead box G1)
- FPR3 (formyl peptide receptor 3)
- GADD45A (growth arrest and DNA damage inducible alpha)
- GADD45B (growth arrest and DNA damage inducible beta)
- HERPUD1 (homocysteine inducible ER protein with ubiquitin like domain 1)
- HMOX1 (heme oxygenase 1)
- HSPA1A (heat shock protein family A (Hsp70) member 1A)
- HSPA6 (heat shock protein family A (Hsp70) member 6)
- HSPB1 (heat shock protein family B (small) member 1)
- HSPD1 (heat shock protein family D (Hsp60) member 1)
- HSPH1 (heat shock protein family H (Hsp110) member 1)
- IER5 (immediate early response 5)
- IFRD1 (interferon related developmental regulator 1)
- IGKV4-1 (immunoglobulin kappa variable 4-1)
- IL1R2 (interleukin 1 receptor type 2)
- INSM1 (INSM transcriptional repressor 1)
- ITGAM (integrin subunit alpha M)
- JUN (Jun proto-oncogene, AP-1 transcription factor subunit)
- LTF (lactotransferrin)
- ME1 (malic enzyme 1)
- MUC5B (mucin 5B, oligomeric mucus/gel-forming)
- NIBAN1 (niban apoptosis regulator 1)
- PHGDH (phosphoglycerate dehydrogenase)
- PMAIP1 (phorbol-12-myristate-13-acetate-induced protein 1)
- PPP1R15A (protein phosphatase 1 regulatory subunit 15A)
- RGS2 (regulator of G protein signaling 2)
- SLC3A2 (solute carrier family 3 member 2)
- SLC7A11 (solute carrier family 7 member 11)
- SLC7A7 (solute carrier family 7 member 7)
- SPINK1 (serine peptidase inhibitor Kazal type 1)
- TXNIP (thioredoxin interacting protein)
- TXNL4B (thioredoxin like 4B)
- TXNRD1 (thioredoxin reductase 1)
- ZNF331 (zinc finger protein 331)

Decreased expression (65):
- ALCAM (activated leukocyte cell adhesion molecule)
- ALDH1A3 (aldehyde dehydrogenase 1 family member A3)
- APMAP (adipocyte plasma membrane associated protein)
- ARHGAP29 (Rho GTPase activating protein 29)
- ARHGDIB (Rho GDP dissociation inhibitor beta)
- B3GNT1
- BIK (BCL2 interacting killer)
- BUB1 (BUB1 mitotic checkpoint serine/threonine kinase)
- CAV1 (caveolin 1)
- CCDC85B (coiled-coil domain containing 85B)
- CCND1 (cyclin D1)
- CCND2 (cyclin D2)
- CCNF (cyclin F)
- CDK4 (cyclin dependent kinase 4)
- CEACAM5 (CEA cell adhesion molecule 5)
- DAG1 (dystroglycan 1)
- DBI (diazepam binding inhibitor, acyl-CoA binding protein)
- DLGAP5 (DLG associated protein 5)
- DUOX2 (dual oxidase 2)
- EFNA1 (ephrin A1)
- ELP1 (elongator acetyltransferase complex subunit 1)
- EMP1 (epithelial membrane protein 1)
- EPHA3 (EPH receptor A3)
- ERBB3 (erb-b2 receptor tyrosine kinase 3)
- ERLIN1 (ER lipid raft associated 1)
- FUCA1 (alpha-L-fucosidase 1)
- FXYD5 (FXYD domain containing ion transport regulator 5)
- GPRC5A (G protein-coupled receptor class C group 5 member A)
- HHEX (hematopoietically expressed homeobox)
- ID1 (inhibitor of DNA binding 1)
- ID3 (inhibitor of DNA binding 3)
- IGFBP3 (insulin like growth factor binding protein 3)
- IGFBP7 (insulin like growth factor binding protein 7)
- IGLL1 (immunoglobulin lambda like polypeptide 1)
- IRS1 (insulin receptor substrate 1)
- JADE2 (jade family PHD finger 2)
- KANK1 (KN motif and ankyrin repeat domains 1)
- KIF20A (kinesin family member 20A)
- MAGED1 (MAGE family member D1)
- MARCKSL1 (MARCKS like 1)
- MGP (matrix Gla protein)
- MLLT11 (MLLT11 transcription factor 7 cofactor)
- MOK (MOK protein kinase)
- NFIB (nuclear factor I B)
- NR2F1 (nuclear receptor subfamily 2 group F member 1)
- NR2F2 (nuclear receptor subfamily 2 group F member 2)
- NREP (neuronal regeneration related protein)
- NRN1 (neuritin 1)
- ORAI3 (ORAI calcium release-activated calcium modulator 3)
- PPARG (peroxisome proliferator activated receptor gamma)
- PRSS23 (serine protease 23)
- PTCH1 (patched 1)
- RRAGA (Ras related GTP binding A)
- SCAND1 (SCAN domain containing 1)
- SDC4 (syndecan 4)
- SMAD3 (SMAD family member 3)
- SPTBN1 (spectrin beta, non-erythrocytic 1)
- SVIL (supervillin)
- TCTA (T cell leukemia translocation altered)
- TGFBR2 (transforming growth factor beta receptor 2)
- TGM2 (transglutaminase 2)
- TNS3 (tensin 3)
- VSNL1 (visinin like 1)
- WWTR1 (WW domain containing transcription regulator 1)
- ZCCHC24 (zinc finger CCHC-type containing 24)
